Set: Hit 8-Dimethyl-3 4-Phenyl-1H-Imidazol-5-Yl Quinolin-2 GSE125052 1
Species: Mus musculus
Database: Enrichr library RNAseq Automatic GEO Signatures Mouse
Study: GSE125052
Set type: genes differentially expressed between conditions of a GEO RNA-seq study

Up-regulated or higher (250):
Sulf2, Ndrg4, Timp3, Dnah5, Tmod1, Prrx2, Tnfrsf11b, Plxna4, Pam16l, Mdfic2, F13a1, Exoc6b, Fez1, Krt36, Cpe, Arl8b, Myh7b, Myh1, Alpl, Cyp1b1, Glis3, Kcnc2, Tmprss11b, Myo18b, Clca4a,
Tsku, Ptprk, Idua, Nkd2, Antxr1, Pfkfb3, St6gal1, Cd24a, Zkscan3, Axin2, Dclk2, Cdh13, Gpr137b, Ugp2, Ier3, Zap70, Igfbp2, Col25a1, Chil5, Slc22a4, Ahr, Slurp1, Zfp729a, Bhlhe40, Phospho1,
Kank1, Cd44, Itih5, Adh7, Sprn, Fst, Hdc, Lrrc1, Slc7a7, Arl4a, GM28048, Mfap5, Tenm4, Kidins220, Adamts16, Gm904, Ppfibp2, Grem2, Irs1, Gm14303, Serinc5, Krt31, Cyp26b1, Trp53inp1, Trdc,
Tnfrsf23, Arhgef3, Myh4, Fam171b, Ehd3, Sncaip, Zfp932, Mdm2, Krt14, Rpl38-ps2, Myh2, Clca4b, Bglap2, Wdr47, Adgrd1, Optn, Fbxo40, Limd1, Mxra8, Xirp2, Lrp11, Tmem150a, Golga7b, Anxa8, Steap3,
Fam167a, Hsd11b1, Rras2, Enpp2, Grhl3, Scn5a, Dock4, H1f2, Atp6v0e2, Vmn2r78, Gm13597, Abca8b, Casq1, Pfn2, Egln3, Il33, Trabd2b, Chmp4c, Qpct, Ppargc1a, Adamts8, Ephx1, Megf9, Dnajb4, Mylk2,
Trim16, Gpnmb, Pik3ip1, Pdk4, Col23a1, Sema3d, Syt11, Arl4c, Lims2, Crhbp, Cadps, Ei24, Sema4f, Lamb3, H3c14, Srxn1, Tmem47, Efhd1, Mmp10, Inka2, Slc41a3, Clca3a2, Rasl11b, Syngr1, Suox,
Lypd2, Kcnj2, Tubb4a, Duox1, Ccn2, Slc23a2, Slc41a2, Gpr137c, Clca3b, Irx3, Adamts4, Cyp2e1, Plppr3, Rxfp1, Aga, Gm6368, Perp, Fgfrl1, Plekhg1, Dpyd, Krt33a, Mmp24, Cdk15, Lama4, Clip4,
Slc2a13, Fas, Stmn4, Pltp, Apobec2, Nkain1, Cyp1a1, Ahrr, Cd55, Tcf7, Ddhd1, Aldh1a3, Serpine2, Rundc3a, Krt13, Nav3, Krt34, Ass1, Slc39a6, Stom, Wnt11, Tnfsf18, Ca3, Tmem140, Trpm8, Aox1,
9330159F19Rik, Psrc1, Nmrk2, Ms4a8a, Hk2, Robo2, Nrcam, Ror1, Tmem123, Slc38a1, Tec, Tgfb2, Tgfbr2, Ryr3, Vcan, Mgll, Fabp3, Esd, Cd28, Sfrp2, Alpk2, Gcnt1, Padi2, AI607873, Cpeb1,
Slc39a12, GM9747, Htr7, Dsp, Sox11, Ctns, Sfrp5, Has1, Gsta2, Tnfrsf19, Aldh3a1, Mylk4, Timp2, Gask1b, Hspb1, Scart2, H2bc4, Stc2, Vtcn1, Mfsd1, Cdnf, Tiparp, Dio2, Ca1

Down-regulated or lower (250):
Espl1, Usp1, Tmem273, Myl9, Slc1a5, Mthfd2, Ldlr, Deptor, Nab2, H2az2, Eml1, Podnl1, Ubald2, E2f2, Cyth4, Cfh, Mcm6, Chrnd, Rgs16, Thbd, Mybl2, Fads2, Prkg2, Tfdp2, Colec12,
Itga6, Cxcl12, Gm7901, Lyl1, Heyl, Itga3, Ablim1, Vsir, Fgf21, Mest, Lmnb2, Patj, Chrng, Mmd, Masp1, Igf1, Kifc1, Pcx, Frmd4b, Myog, Ckap2l, Slc1a3, Egr1, Strip2, Adamts6,
Slc25a1, Jag2, Megf10, Tacc3, Nt5dc2, Ncapd2, Rac2, Chaf1a, Vcam1, Ccna2, Clmp, Fbxo32, Insig1, Ucp2, Igfbp4, Fam117a, E2f7, Fbxo17, Grem1, Slc1a6, Lcp1, Gm28539, Sapcd2, Rab3il1, Arhgap19,
Capn6, Pid1, Plk1, Mfap3l, Hmga1b, Itgb5, Galnt6, Tubb4b, Ncf1, Stmn1, Nptx1, Notch3, Psat1, Ubald1, Syne3, Stap1, Unc119, Cd180, Kansl2-ps, C1s1, Ets1, Lmnb1, Sardh, Ccdc102a, Hhip,
Gcnt4, Serpinf1, Pik3ap1, Ube2c, Ablim3, Pdlim2, Epha1, Spn, Hmgn2, Col6a2, Angpt1, Mki67, Mycl, Osmr, Aqp1, Enpp3, Aldh1l2, Dhrs3, Macroh2a2, Vav1, Sema3e, Isyna1, E2f8, Mycn, F2r,
Fibin, Dab2, Ncald, Sema7a, Mamdc2, Adamts5, Racgap1, Kif14, Tmc3, Fbln1, Nemp1, Hmga2, Laptm5, Arhgap22, Enpp1, Selenop, Sytl5, Peg10, Slc2a6, H1f0, Bcat1, Bcam, Cenpa, Lss, Cotl1,
Csgalnact1, Atp1a2, S1pr3, Dhcr24, Gipr, Hgf, Pdgfrb, Rbl1, Vgll3, Medag, Mymx, Plekhb1, Vgll2, Cyp2d22, Arhgap45, Csf1r, Il1r1, Plek, Col5a3, Uhrf1, Fam131b, Fgfr4, Atad2, Fanca, Spp1,
F3, Apbb1ip, Rasal3, C1ra, Elovl6, Igsf8, Pkmyt1, Phgdh, Hmcn1, Iqgap3, Eva1b, Cdkn2c, Tmeff2, Paqr4, Add2, Piezo2, Arrb2, Ikzf1, Cavin2, Dkk3, Amot, Col6a1, Atp6v1c2, Steap2, Mrc2,
Irf8, Incenp, Dmp1, Dbf4, Bgn, Ptpn6, Htr1b, Tnfrsf1b, Kbtbd11, Cnn2, Pik3cd, Pdcd4, Itga4, Ccng2, Parp10, Hmgcs1, Tmpo, Rnaset2b, Slc16a11, Cybb, Cp, Gvin2, Crlf1, Igf2, Tm6sf1,
Dnajc21, Foxm1, Knl1, Arap3, Ly75, Mcm2, Slc29a1, Ankrd2, Mthfd1l, Map3k6, Calcrl, Fbln2, Hid1, Errfi1, Fosl1, Ncaph, Cdsn, Col16a1, Pde3b, Col1a2, Epb41l2, Gfra1, Cdc20, Cmklr1, Egfr
